Set: levetiracetam DB01202 rat GSE2880 sample 2777
Species: Rattus norvegicus
Database: Enrichr library Drug Perturbations from GEO
Study: GSE2880
Set type: genes differentially expressed after treatment with a drug or compound
Resource: http://www.ncbi.nlm.nih.gov/geo/

Up-regulated or higher (419):
Opcml, Atp6v1c1, Chmp5, Ndufb10, Nos1ap, Nrip3, Psma6, Tprg1l, Ndufs7, Rnf227, Cox6a1, Coa8, Gabrb1, Id2, Skic8, Psmc5, Tstd3, Sarnp, Ola1, Sumo1, Ybx1, Uqcrb, Pdp1, Ntan1, Ppp2r2b,
Nefm, Rpl19, Rpl4, Uqcrq, Traf3, Pcdh9, Rbfox2, Lasp1, Cox6c, Sacm1l, Tspyl4, Nefh, Snhg11, Ndufb5, Rpl17, Strap, Srp19, Pitpna, Tnk2, Bsg, Kcnv1, Aco2, Edf1, Glrx, Tf,
Rps20, Fam107a, Snrpf, Pdcd5, Idh3a, Anks1b, Gnb1, Arpp19, Tp53inp2, Satb1, Ddx6, Slc25a18, Snrpd2, Sst, Gabrb2, Myo5a, Cox5a, Mif, Hexb, Oxr1, Eef1b2, Pja2, Zfp365, Rpl22, Mbp,
Cnr1, Mgll, Scoc, Myh10, Idh1, Mobp, Mtmr2, Zfr, Ubb, Selenot, Nop16, Rpl12, Srrm2, LOC100360491, Ube2e1, Sdcbp, Septin7, Rpl15, Pitpnm1, Cd59b, Commd3, Hsp90aa1, Rasd2, LOC100360828, Scp2,
Eloc, Sirt5, Epha4, LOC257642, Plekhb1, Stx7, Commd8, Fmnl1, Ndufa7, Sfr1, Ywhab, Pcsk1n, Mrpl33, Baalc, Cdo1, Trim2, Tacc1, Naa20, Eif5a, Dstn, Ipo9, Sat1, Sv2a, Pfdn2, Rplp0,
Ufsp2, Rpl6, Inpp5b, Cwc15, Psma2, R3hdm1, Gabarapl1, Camk2n1, Cept1, Mbnl2, Cops6, Ndufs2, Pip5k1c, B3galnt1, Pdha1, Ilrun, Rgs4, Gnao1, Dhx15, Hsp90ab1, Gatad2b, Srp9, Rps24, Cplx2, H3f3b,
Ift20, Rabggtb, Vps4a, Ugp2, Trio, Ndufb9, Sptbn2, Scg5, Snrpn, Dnajc6, Hnrnpc, Nrn1, Eif3h, Scn2a, Atp5f1e, Ndufb3, Cbln2, Rb1cc1, Arhgap32, Lsamp, Rpl36a, Ergic2, Cox6b1, Enpp2, Skil,
Cacng2, Mrpl27, Hmgn1, Pcp4, Selenok, Tubb4a, Ndufs6, Ccng1, Cxxc5, Pum2, Apod, Atp6v1e1, Serbp1, Cox5b, Timm13, Ppp1r3c, Prkcb, Cert1, Rraga, Slc25a12, Fam120a, Atp6v1d, Cdh22, Eps15, Rpl10a,
Nedd4, Morc3, Bmpr2, Atp5mk, Syt1, Kcmf1, Ube2l3, Fam81a, Olfm1, Nedd8, Ccni, Cadps2, Nptx1, Arap2, Fbxo9, Polr3k, Myl6, Mpped1, Rpl7, Vdac3, Ndufa8, Bzw1, Rpl29, Rasgef1a, Ppt1,
Ndufa9, Mrfap1, Kcna2, Tmod2, Gpm6a, Kif5c, Phactr1, Vps41, Vamp7, Rps28, Slc25a5, Saraf, Sdhc, Cops9, Dmtf1, Snf8, Synj1, Psmb7, Pnrc2, Tfrc, Jkamp, Napb, Prdx6, Rpl7a, Atp5f1c,
Hs3st2, Rps8, Vopp1, Auh, Tomm20, Kgd4, Grcc10, Prdx2, Zwint, Ahsa1, Rpl37a-ps12, Praf2, Eif3f, Ndufb4, Atp5me, Stac2, Atp6v1f, Eif3e, Myl12b, Gabbr2, Mrpl13, Ptgds, Gjb6, Cplx1, Egr1,
Acot9, Ltap1, Cyp51, Scn3b, Rps5, LOC100912086, Cdc42, Nrsn1, Slc2a13, Cox7c, Vdac2, Uqcr10, Pcnp, Ndufb6, Gstm5, Ndufs1, Rnf146, Rps4x, Celf4, Itpr1, Lix1, Xbp1, Esd, Cycs, Gdi1,
Bcas1, Fndc5, Rps19, Pdia6, Sugt1, Hspd1, Arhgef9, Ntm, Rps3a, Cnrip1, Atp2b1, Rps27a, Trak1, Mrpl18, Alcam, Ube2q1, Tuba4a, Ankrd46, Amd1, Nsmf, Ssbp3, Mrpl22, Ndufb7, Atp6v1a, Lamtor5,
Mmp17, Ina, Eef1g, Atp1b1, Dlgap4, Rpl3, Atxn7l3b, Dnaja2, Paip2, Ppia, Lamp5, Gabra1, Slc24a2, Oxct1, Mrpl17, Atp5po, Ptp4a2, Kras, Strn3, Tceal9, Tcf4, Hsp90b1, LOC679885, Rpl27a, Arhgdia,
Zfp106, Eif2s2, PMF31, Slc25a46, Ctnna1, Rapgef2, Rpl18, Eef1a2, Jph3, Snx10, Grm3, Rit2, Rheb, Tnnc2, Rnf14, Uchl3, Sccpdh, Uqcrh, Sox2, Tcea1, Fbxo41, Hspa5, Pcmt1, Spop, Ostc,
Homer1, Gng3, Acot7, Rasa1, Garnl3, Rexo2, Atl1, Pgd, Marf1, Khdrbs3, Dctn3, Rps11, LOC103694174, Rps12, Rgs17, Kbtbd2, Elavl4, Clasp2, Pals2, Ndufa1, Basp1, Pvalb, Sec62, Cmpk1, Nol7,
H2az2, Sf3b6, Rps6, Eif3m, Arpc2, Ndufc2, Atf4, Cfap20dc, Sod1, Rpl8, Ttc7b, Psmb6, Chchd10, Rps7, Sv2b, Bccip, Ube2b, Arpc5, Schip1

Down-regulated or lower (181):
Dact2, Rtn3, Nr1d2, Gapdh, Eno2, Prkar1b, Rps21, Dynlrb1, mt-Nd2, Bhlhe41, Ppp2r1a, Tpi1, Rhob, Eef1a1l2, Atg4c, Cpe, LOC503175, Calm1, Ndfip1, Grina, Rpl41, Igfbp7, Ank2, Mat2b, Ndufb11,
Rps15, Eef1a1, Slc4a10, Rps17, Atp6ap2, Fth1, Clstn1, Psap, Ids, Scn1b, Sparcl1, Ncdn, Rgs10, Sgk1, Rpl31, Pja1, Tuba1c, Rps2, Ap2m1, Pde2a, Zfand5, Brinp1, Slc22a17, Eno1, Ociad1,
Akr1a1, Ppp3ca, Pcdhga1, Itm2c, Nop10, Pygb, Uba52, Itm2b, Coxfa4, Snap25, Dynll1, Ptprn, Hmgb1, Vps29, Aldoc, Calb1, Rnasek, Stk32c, Tspan7, Maged1, Dnm1, Sncb, Hbb-b1, Ckb, Astn1,
Stub1, Rps3, Stmn3, Pebp1, Syp, Vdac1, Rplp1, Psmb1, Cyc1, Actg1, Scn4b, Aars1, mt-Co2, Eif4a2, Mef2c, Hspa8, Ldhb, mt-Nd3, Tmx4, Apoe, Mapt, Ndrg4, Pfn2, Klhl23, Lxn,
Uchl1, Tpt1, Serinc1, Tmem132a, Ubc, Actb, Tmem50a, Ndrg2, Morf4l1, Tecr, Ptn, Fau, Magee1, Cracdl, Wfs1, Micu1, Hmgb1-ps33, Pkig, Rbm3, mt-Co1, Rps29, Dpysl2, Rtn1, Tbca, Cox14,
Dbp, Usp5, S100b, Snca, Disp2, Cnbp, Trim35, Prnp, Gabarapl2, Cst3, Rps27, Atp5mc3, Sae1, Kdelr1, Tubb2a, Map1lc3a, Tmem130, Aplp1, mt-Cytb, Tmsb4x, Rps14, Rpl21, Ndn, Camkk1, Glul,
Itih3, Mllt11, Eef2, Arf3, Calm3, Serinc3, Calm2, Elovl4, Synpr, Stmn4, Camk2b, LOC100912222, Ywhah, Tmbim4, Rps2-ps42, Tusc3, Nptxr, Ppp1cc, Atp1a1, Ywhag, Vsnl1, Nr4a1, Dync1h1, Atp1a2, Slc12a5,
Ly6h, mt-Nd1, Rps16, Aldoa, Qdpr, Gpm6b
